# DOT1L

Organism: Homo sapiens
Source: CM4AI KOLF21J CRISPRi Gene Perturbation Atlas, Harmonizome

Up-regulated genes (299):
PCDH20, SLC6A1, GOLGA8H, GATA2, PKD2L1, AKAP3, GPR151, SMIM17, EXOC3L1, KCNJ1, PRR20G, GPC6, FKBP1C, ETV5, SLC25A6, PADI1, PCDHGB3, SLC27A5, CCR6, HBA1, CD109, DDB1, SRL, TEKT5, BOD1L2,
SDCBP2, CENPA, TMC2, RSAD2, SHISA8, COX4I2, C2CD4D, FLII, SMPX, CAMP, GLYATL1B, SPDYE9, GIP, GJA5, SLC11A1, BLACAT1, OR2A1, GJA9, CIMIP7, SLC30A2, P2RX7, KLB, SLC45A2, INCENP, ZNF786,
C10orf53, LINGO2, STMND1, CALR3, TENT4A, ADH1B, NOBOX, BANK1, ACSL6, CLRN2, SLC22A15, RNF152, ZNF285, FAM90A1, EME1, CORO6, SPINT3, SLC10A6, PDF, LRTM1, COL15A1, L3MBTL4, NLRP5, OSBPL3, HTD2,
BLNK, GPR62, KCNK9, SPTBN5, CLEC6A, ANKRD62, PCDH15, CA6, GZMM, SERPINA5, CYP2A6, SPMIP10, ATP6V1B2, CLEC11A, OPN5, CXCR6, ERG, SLC6A20, PKIB, LSM3, H2AP, PTPRN2, AZIN1, AKR1E2, COX7B2,
FAM240C, NLRP9, NECTIN2, RFPL2, ADAD2, LEFTY1, PDZRN4, PROSER2, WDR87, ETS2, MLLT1, MGP, VSIG10L2, ADGRE3, ZNF541, CYP3A43, MS4A12, CDHR5, C1RL, TSHZ1, CLDN14, PRSS53, LY6H, PCP4, TYR,
THEM5, SIX1, TMEM270, CCDC87, SLC2A2, KCNK4, ERICH6, REN, STMN2, SYTL4, LRRC19, DOHH, SKOR1, RDH8, GOLGA8O, CD8B, PKDREJ, UPK1A, ENTPD8, MRPL50, HAS1, KCNB2, PDE6C, P2RY6, MUC20,
NFATC4, GSC2, TMCO2, MUC22, RASGRF1, ENDOU, ACTL10, SPMIP9, SGK2, FGF10, C4orf50, LRRN4CL, HTR4, GABRR1, OTOL1, HBM, CCIN, AMER3, TFAM, RSPH6A, SHE, CNBD1, ZP4, EN1, NDP,
CLPTM1, AKR7L, TLE6, NPAS3, SPOCK1, TBC1D20, PODNL1, USP26, LTBP2, GGN, FCER1G, IGFL4, VSTM2B, COPS4, TRAF3IP3, PYROXD2, GCSAM, SLC22A13, STEAP1, KCNJ15, NPNT, TRHR, ZNF195, SLIT1, KLK11,
SLC36A3, APOA2, GAPDHS, CHRNA1, GRP, GALNT5, LOC124909439, FAHD1, DAAM2, CRYGA, DEFB106B, SPNS3, LRFN5, ANTXR2, DENND1B, GNG5B, CPED1, ITK, TUBB1, UTF1, HSPB9, RRAD, SH2D4B, MPV17, GLT6D1,
LYZL4, FAIM2, SP5, CCR3, ADAMTSL5, ALX4, FABP4, PTCRA, SULT2A1, NOG, VWC2L, C4orf17, SYCE3, SCN10A, SLC22A31, SGCZ, CHRNB3, TOMM20L, CLCNKA, VDAC3, SLC2A5, CPT2, OARD1, SKIC3, PNMA6F,
TNFSF13B, PPP1R2C, DPH7, PROX2, CAP1, TRIM63, SNCG, CD27, PRELP, LEFTY2, IFNK, SH3BP5, LRRC23, SIM2, RGPD3, RPL39L, CD99, ATP5F1B, BLK, IFIT1B, F2, ANKRD33, ITIH2, RGS8, GPD1,
ASPA, PODXL2, CDC42EP2, PRSS21, SLC22A9, PEAR1, ERVW-1, OR2A12, XDH, SHOC1, TMEM132E, TPBGL, ADGRG7, BLVRB, HPSE2, F2RL3, MRPL21, GSTT4, CTSS, LRIG2, CLDN9, B3GNT8, FRZB, CD300A
